FOXO1 KO MOUSE GSE18308 CREEDSID GENE 1168 UP
Mus musculus (genes given as human orthologs), ChEA3 benchmark signatures

Content: genes that go up after a single transcription factor is knocked out, knocked down or overexpressed (GEO study)

Genes (224):
ABHD4, ADGRG1, ALDH1L1, ALDOC, APOE, APPL2, ASTN1, ATP1A2, ATP1B2, ATP5F1E, ATP5MF, ATP5MK, ATP6V0E1, ATP6V1F, BCAN, BCAS1, BHLHE40, BNIP3, BNIP3L, BSG, CADM4, CCNI, CD81, CDKN1C, CHCHD2,
CNP, COPS9, COX4I1, COX5A, COX6A1, COX6B1, COX6B2, COX6C, COX7A2, COX7A2L, COX8A, CST3, DAZAP2, DBI, DDAH1, DDIT4, DHCR7, DLL3, DSTN, DYNLT3, ECI2, EID1, ELOVL5, FABP5, FABP7,
FADS1, FAM162A, FAU, FERMT2, FEZ1, FGFBP3, GABARAP, GABARAPL1, GAS5, GLUD1, GLUL, GM2A, GNAI2, GNG3, GNG5, GPM6A, GPR17, GSTA4, GSTM1, GSTM5, H1-2, H19, H2BC13, H2BC4, HADH,
HES5, HIGD2A, HMGCS1, HNRNPC, HSBP1, ID1, ID2, ID3, IDH1, IGFBP5, INSIG1, ITGB8, ITM2B, KCNMB4, KLHL9, LAPTM4A, LDHA, LDHB, LMO1, LSS, LXN, MAP1LC3A, MARCKS, MBP, METTL9,
MFGE8, MID1IP1, MIDN, MMD2, MSMO1, MT1A, MT2A, MT3, NCAN, NDRG2, NDUFA1, NDUFA13, NDUFA3, NDUFA6, NDUFA7, NDUFB11, NDUFB3, NDUFB5, NDUFB9, NDUFC1, NDUFS2, NDUFV3, NNAT, NPC2, PAPSS1,
PDCD4, PFKL, PFN2, PGAM1, PGK1, PHPT1, PIGQ, PIK3IP1, PLA2G7, PLP1, PLPP3, PMM1, PNP, POU3F3, PPP1R3C, PSAP, PTGDS, PTPRZ1, PYGB, RAB33A, RABAC1, RAMP1, RGMA, RND2, RO60,
RPL10, RPL10A, RPL12, RPL13, RPL13A, RPL17, RPL18A, RPL22, RPL23, RPL23A, RPL24, RPL26, RPL27A, RPL28, RPL32, RPL34, RPL35, RPL35A, RPL36A, RPL37A, RPL38, RPL7, RPL9, RPLP1, RPS10,
RPS14, RPS15, RPS19, RPS20, RPS21, RPS23, RPS24, RPS26, RPS27A, RPS28, RPS29, RPS7, RPS9, RRAS, S100A1, S100A13, S100A16, SCRG1, SELENOK, SELENOP, SELENOW, SIRT2, SLC1A3, SLC25A18, SLC39A1,
SLC6A11, SMDT1, SNHG8, SNRNP27, SOX10, SOX2, SOX4, SYT11, TECR, THRA, THY1, TMCC3, TMEM256, TMSB10, TPT1, TRAPPC6B, TRIL, TSPAN3, TSPAN7, TTYH3, UQCRB, UQCRH, VEGFA, ZFP36L1
